# Down-regulated Soluble Proteins In Cerebellum Of 12 Wk R6/2 Mice PXD004973

Organism: Mus musculus
Source: Enrichr library HDSigDB Mouse 2021
Set type: gene signatures collected for Huntington's disease research
Resource: https://www.hdinhd.org/

Genes (317):
Cdkn1c, Cdca3, Atp6v1g2, Hnrnpf, Cplx1, Snrnp35, Phyhip, Erc1, Ndufb8, Patj, Wbp11, Nme3, Tax1bp3, Tial1, Lrpap1, Pacsin1, Grin2d, Erp29, Camkk2, Sh3glb2, Calm2, Arf5, Syt12, Exosc3, Cdhr4,
Sdc3, Slc8a2, Serinc1, Ptma, Brd1, Tmed9, Zfyve16, Gcsh, Vsnl1, Fabp5, Atp2a3, Septin7, Nr2c1, Apoa1, Lef1, Birc3, Calm3, Clip2, Apobr, Ywhah, Tcf7, Anxa7, Brk1, Clint1, Il36g,
Pdcd5, Tom1l2, Ppp1r12c, L3mbtl3, Grid2, Stx7, Rragd, Mvd, Slc35b4, Clmn, Ctse, Cep135, Ppp2r3c, Gstm5, Lin7a, Lmnb1, Lasp1, Calb1, Bcl2l13, Fxr2, Gabarap, Eif4h, Tmsb15a, Nup93, Vamp8,
Pcp2, Actb, Tmsb4x, Aspscr1, Vgf, Smn1, Edem2, Calu, Mcm4, Strn3, Tcf7l2, Ywhag, Mocs2, Mark3, Exoc7, Pvalb, Vamp4, Atp6v0d2, Ywhae, Rngtt, Fdps, Dph6, Napa, Blvra, Snca,
Sir2l1, Thsd4, Lrrc28, Camk2a, Srsf1, Cpne9, Ahsg, Serbp1, Camk2n1, Twf2, Cnbp, Tgfbr1, Parp14, Apoa2, Tor4a, Zcchc13, Mturn, Dgkz, Cep70, Uqcr10, Rplp2-ps1, Sri, Capzb, Atp2b4, Ddx19a,
Plekhd1, Unc93b1, Eif4ebp2, Tpm4, Rps28, Ncam1, Cttn, Necap1, Hsp90ab1, Birc2, Stx17, Hnrnpdl, Zscan25, Myl12b, Sipa1, Arpc5l, Rph3a, Actc1, Lrrc42, Tapbpl, C1qbp, Kctd12, Tor1aip1, Rps8, Homer3,
M6pr, Ythdf3, Eps8l2, Szrd1, Acvr1c, Mcm3, Hopx, Gnai1, Pcyt2, Mtss1, Gap43, Map3k15, Map4, Eef1d, Tbcb, Mst1r, Cldn11, Bola1, Rgs8, Acy1, Man2a1, Septin3, mt-Nd3, Lrp6, Coa4,
Arhgap27, Cystm1, Tpm2, Dnph1, Eif1, Sptb, Xkr7, Tmem266, Nefm, Dagla, Agfg1, Lin7c, Nt5c, Msmo1, Thada, Ccdc40, Myl6b, Bcap31, Pdap1, Gripap1, Pld1, Slc1a6, Esam, Kdm3a, Eif1ad,
Bcap29, Pkia, Gng2, Adam9, Bri3bp, Vamp2, Siral2, Tppp2, Cotl1, Mrps15, Pald1, Arl5b, Dlg2, Ppp1r16b, Sptbn2, Caprin1, Hif1a, Arhgdia, Mcm7, Stum, Trps1, Tpm1, Sorbs1, Tesc, Ptx3,
Ndufv3, Ubqln2, Slc6a6, Xylt1, Clip1, Krt27, Bard1, Mrps9, Cox7c, Mcfd2, Gpm6a, Map2, Dnah5, Mtmr11, Slc7a14, Mfsd6, Mapk8, Hspg2, Cryab, Arhgap26, Hpcal4, Calm1, Rap1a, Klc2, Tmprss13,
Sirt2, Pdxp, Actg1, Adgre1, Abcb4, Baiap2, Efna2, Krt28, Thrap3, Plcb4, Rsph4a, Iqsec2, Cltb, Gdpd1, Gprin1, Cyb5b, Prkcg, Vps28, Aqp4, Kcnip4, Nptn, Gabbr2, Tppp3, Chchd1, Mapre3,
Mtss2, Bbip1, Nos1, Bsg, Rps27, Snap25, Ndc80, Rbx1, Basp1, Kifc5b, Timm13, Slc6a9, Ccdc187, Dner, Snx25, Cartpt, Rab6b, Aif1, Idi1-ps1, Itpka, Dmd, Cald1, Srl, Elf3, Atp2b2,
Stx2, Smim1, Ywhaq, Arl5c, Klhl25, Ddt, Def6, Tmem106b, Pygl, Ciapin1, Immt, Zbtb3, Agap3, Stx1b, Pi4k2b, Nucb1, Dnaja2
